Organism: Homo sapiens
Source: Harmonizome dataset CMAP Signatures of Differentially Expressed Genes for Small Molecules
Set type: small molecule perturbation
Association: gene-small molecule associations by differential expression of gene following small molecule perturbation
Measurement: gene expression by microarray

Increased expression (100):
- ADGRA2 (adhesion G protein-coupled receptor A2)
- ADGRB3 (adhesion G protein-coupled receptor B3)
- ADTRP (androgen dependent TFPI regulating protein)
- AKAP8L (A-kinase anchoring protein 8 like)
- AKR1C2 (aldo-keto reductase family 1 member C2)
- ANGPT4 (angiopoietin 4)
- APAF1 (apoptotic peptidase activating factor 1)
- ARHGAP26 (Rho GTPase activating protein 26)
- ATOSB (atos homolog B)
- BTN3A2 (butyrophilin subfamily 3 member A2)
- C14orf93 (chromosome 14 open reading frame 93)
- C5 (complement C5)
- CBFA2T2 (CBFA2/RUNX1 partner transcriptional co-repressor 2)
- CBL (Cbl proto-oncogene)
- CD55 (CD55 molecule (Cromer blood group))
- CEMIP (cell migration inducing hyaluronidase 1)
- CISH (cytokine inducible SH2 containing protein)
- CITED1 (Cbp/p300 interacting transactivator with ED-rich tail 1)
- CLCN7 (Cl-/H+ antiporter 7)
- CNNM4 (cyclin and CBS domain divalent metal cation transport mediator 4)
- COPG2IT1 (COPG2 imprinted transcript 1)
- CROCCP3 (CROCC pseudogene 3)
- CTNS (cystinosin, lysosomal cystine transporter)
- CUL7 (cullin 7)
- CYTH1 (cytohesin 1)
- DGCR5 (DiGeorge syndrome critical region gene 5)
- DNAJA4 (DnaJ heat shock protein family (Hsp40) member A4)
- DUSP1 (dual specificity phosphatase 1)
- ELSPBP1 (epididymal sperm binding protein 1)
- FABP3 (fatty acid binding protein 3)
- FBXL15 (F-box and leucine rich repeat protein 15)
- FDPS (farnesyl diphosphate synthase)
- FNDC11 (fibronectin type III domain containing 11)
- GAB1 (GRB2 associated binding protein 1)
- GAL3ST4 (galactose-3-O-sulfotransferase 4)
- GK (glycerol kinase)
- GLB1L (galactosidase beta 1 like)
- GPLD1 (glycosylphosphatidylinositol specific phospholipase D1)
- GRAMD1B (GRAM domain containing 1B)
- GRAMD1C (GRAM domain containing 1C)
- GREB1L (GREB1 like retinoic acid receptor coactivator)
- GRIP2 (glutamate receptor interacting protein 2)
- GSK3A (glycogen synthase kinase 3 alpha)
- HBEGF (heparin binding EGF like growth factor)
- HECW1 (HECT, C2 and WW domain containing E3 ubiquitin protein ligase 1)
- HEG1 (heart development protein with EGF like domains 1)
- HLA-DQA1 (major histocompatibility complex, class II, DQ alpha 1)
- IGF2BP3 (insulin like growth factor 2 mRNA binding protein 3)
- IL10 (interleukin 10)
- IL11 (interleukin 11)
- ING4 (inhibitor of growth family member 4)
- ISG20 (interferon stimulated exonuclease gene 20)
- KCNJ15 (potassium inwardly rectifying channel subfamily J member 15)
- KCNJ2 (potassium inwardly rectifying channel subfamily J member 2)
- KLK12 (kallikrein related peptidase 12)
- LIG3 (DNA ligase 3)
- LRRC37A4P (leucine rich repeat containing 37 member A4, pseudogene)
- MAP7 (microtubule associated protein 7)
- MMP16 (matrix metallopeptidase 16)
- MTCP1 (mature T cell proliferation 1)
- NEBL (nebulette)
- NR4A2 (nuclear receptor subfamily 4 group A member 2)
- OR12D2 (olfactory receptor family 12 subfamily D member 2)
- OSGIN2 (oxidative stress induced growth inhibitor family member 2)
- PDE3B (phosphodiesterase 3B)
- PDE4B (phosphodiesterase 4B)
- PDE4D (phosphodiesterase 4D)
- PITPNC1 (phosphatidylinositol transfer protein cytoplasmic 1)
- PLCD1 (phospholipase C delta 1)
- PLEKHB1 (pleckstrin homology domain containing B1)
- POU2F2 (POU class 2 homeobox 2)
- PPARD (peroxisome proliferator activated receptor delta)
- PSD4 (pleckstrin and Sec7 domain containing 4)
- PTHLH (parathyroid hormone like hormone)
- R3HDM1 (R3H domain containing 1)
- RAD51 (RAD51 recombinase)
- RBMS2 (RNA binding motif single stranded interacting protein 2)
- REC8 (REC8 meiotic cohesin complex component)
- RGS5 (regulator of G protein signaling 5)
- RIMS1 (regulating synaptic membrane exocytosis 1)
- RRAGD (Ras related GTP binding D)
- RTCA (RNA 3'-terminal phosphate cyclase)
- RUNX1 (RUNX family transcription factor 1)
- SAYSD1 (SAYSVFN motif domain containing 1)
- SCN11A (sodium voltage-gated channel alpha subunit 11)
- SMOX (spermine oxidase)
- SRCAP (Snf2 related CREBBP activator protein)
- SRGAP3 (SLIT-ROBO Rho GTPase activating protein 3)
- TIMELESS (timeless circadian regulator)
- TRIM29 (tripartite motif containing 29)
- TRPM3 (transient receptor potential cation channel subfamily M member 3)
- TYRO3 (TYRO3 protein tyrosine kinase)
- VAMP2 (vesicle associated membrane protein 2)
- WSB1 (WD repeat and SOCS box containing 1)
- ZC2HC1C (zinc finger C2HC-type containing 1C)
- ZNF141 (zinc finger protein 141)
- ZNF219 (zinc finger protein 219)
- ZNF234 (zinc finger protein 234)
- ZNF609 (zinc finger protein 609)
- ZNF783 (zinc finger protein 783)

Decreased expression (100):
BTF3P12, C1orf105, DDX31, RAB17, NOCT, DCLRE1A, PLPPR4, INHBB, RIBC2, PTX3, PRB3, RHOBTB1, INAVA, PLEKHO1, ASAP1-IT1, ZNF446, ITGB2, SOX12, ARMCX4, OR7E47P, TAF15, IQSEC2, TNS2, KIAA0513, DDX60,
MXRA8, DMTN, CYP2R1, MITF, RAB3IL1, KLF2, H2AJ, FAT4, MFSD12, AGPAT4, ZNF205, SLC35C1, CDH10, RUNDC3B, GBX2, BCL9, RAB36, OSBP2, PDE6C, CD101, CCN2, LMO7, SMAD7, TMEM132A, TENM1,
PRICKLE3, EML4, MBTD1, DDN, CLN6, RRP1, CPED1, MXD3, NPFFR1, ATAT1, SLC25A22, THRAP3, PDE12, PKD1L1-AS1, P2RY6, GJA8, NUS1P3, ST6GALNAC2, WNT10B, SLITRK5, PLEKHF1, ZBTB39, SETBP1, TYW2, PLAC8,
RGCC, LAX1, NPY1R, BAAT, YOD1, GREM1, APOL6, SSBP3, ZNF768, HYAL3, PHC1, PRELID3A, RAI2, DNM3, GLS2, CA11, SDC3, GNA13, KMT5A, HOXC4, KRT4, H4C5, ANKRD40, DECR2, PTGS2

Gene set: CP-320650-01-4557
